Organism: Homo sapiens
Source: CM4AI KOLF21J CRISPRi Gene Perturbation Atlas, Harmonizome

Up-regulated genes (229):
ZMYM5, SHD, C18orf63, SPATS1, FRMD8, IGFL3, PM20D2, NXPH4, FIBIN, RGPD1, NEUROD2, TNFSF13, PNPLA1, SBSN, ADAMTSL5, WBP2, PRRT1, PRAP1, XIRP2, TCIRG1, ASPG, CCDC195, LRATD1, CA6, PPBP,
CENPO, OR4D1, PAX5, CD37, PCYT1A, CHRNA1, ASTL, ITGBL1, ZIC4, ZPLD1, C3orf80, TMEM11, RGPD5, CALCA, MYO1A, ATP7B, RDH16, LOXL1, CYP4X1, RGS22, DRC1, TEX12, ANKRD61, PDYN, SYT3,
DPCD, TGIF2, ANGPTL8, HNRNPL, CCDC17, ING3, CADPS2, GPAT2, LILRB3, VXN, PCDHGA9, ETV3L, EFCAB12, IFNL4, PDGFRA, RFPL2, TNIP3, RASAL3, KISS1, CEP89, ATF7IP, PRM1, TSEN2, SEPTIN12, SERPINB8,
NTSR2, DUOXA1, P2RX1, ZNF541, PHF21B, UTS2R, C22orf42, ZBTB1, COXFA4L2, PLA2G2C, ZMYND12, CRHBP, PLA2G4D, CCL24, MVB12A, CD27, EPB42, GFY, SLC36A2, WDR46, GPRC6A, CCDC27, SLC39A4, FAM216B, NXPE1,
CHRNA6, TIGD3, PRR22, NRGN, SLC26A7, COPB2, FCGR2A, MAGIX, PRPH, DNAJC15, ITGB4, OR10A2, BTBD19, KCNK3, DES, CSAG2, BBC3, OR56A3, ZNF425, ACTA1, OR6N1, CYP3A4, GCM2, HSD11B1, AKR1C2,
RSPH10B2, CD8B, RUNX3, CYBB, TBX1, PTGS1, CD300A, KCND3, FPR1, PTPRB, ZNF467, LYZ, BRINP3, CLGN, PTGFRN, CASP5, LONRF1, GPATCH2L, PSCA, MINAR2, GALNT8, GLRX, GGT5, DRD3, SHE,
FRMPD2, ZNF582, APOBEC3C, SLC39A2, NCF2, CD177, CRYGN, ACSM4, DIPK2B, GABRB1, MMRN1, HCAR1, JPT2, NMUR1, SLC28A3, ZNF222, LRRC38, EARS2, C20orf144, MZB1, PTGS2, TMEM217, SCARF2, TRIM55, POLD4,
CYP26A1, FER1L6, PTGER2, EBF2, TG, ARR3, ESRP1, DGAT2L6, NOLC1, ARHGAP40, SLC6A3, SOWAHB, FBXW9, SDR9C7, GJA3, ADI1, SERPINB3, RNF113A, COX6A2, PRSS50, SPOCK2, GUCY1A1, LGALS9, WDR13, TLR8,
DDX18, COBL, GREP1, AAK1, SPX, C1QTNF9B, PKD1L1, SAMD11, CNTF, RNF220, AGFG2, TEX52, PSTPIP1, RIPPLY2, CD6, EBI3, KDM2A, CRIPTO3, BTG4, CRYBB3, SULT2A1, IGFBP7, LTF, GSC2, RSPH4A,
PMP2, VCX3B, C5AR2, TUBA3D

Silenced gene: HEG1
